Gene list: TCF3
Species: Homo sapiens
Database: Harmonizome dataset CM4AI KOLF21J CRISPRi Gene Perturbation Atlas
Description: transcription factor 3. This gene encodes a member of the E protein (class I) family of helix-loop-helix transcription factors. E proteins activate transcription by binding to regulatory E-box sequences on target genes as heterodimers or homodimers, and are inhibited by heterodimerization with inhibitor of DNA-binding (class IV) helix-loop-helix proteins. E proteins play a critical role in lymphopoiesis, and the encoded protein is required for B and T lymphocyte development. Deletion of this gene or diminished activity of the encoded protein may play a role in lymphoid malignancies. This gene is also involved in several chromosomal translocations that are associated with lymphoid malignancies including pre-B-cell acute lymphoblastic leukemia (t(1;19), with PBX1), childhood leukemia (t(19;19), with TFPT) and acute leukemia (t(12;19), with ZNF384). Alternatively spliced transcript variants encoding multiple isoforms have been observed for this gene, and a pseudogene of this gene is located on the short arm of chromosome 9. [provided by RefSeq, Sep 2011] (NCBI Entrez Gene Database, 6929)
Set type: gene perturbation
Association: gene-gene perturbation associations by differential expression of gene A following perturbation of gene B
Measurement: gene expression by RNA-seq

Increased expression (265):
FPR2, PI16, SLC46A2, CABP4, PPBP, AKR1C2, MGAM2, OR2A42, SLMAP, HGF, RASSF10, SIRPB1, HBA1, GPR52, MS4A4A, P2RY8, NTRK2, PIGZ, GJA4, SIX6, TMPRSS11D, CD6, LRRD1, SLC6A1, FAM167A,
CHRNG, SCGN, KCNJ4, PAX3, HEPACAM2, FABP12, CLEC5A, GNRH2, GNRHR, MUC22, B3GNT9, FAM216B, ERC1, IL2RB, TSHZ1, RSPH1, CRX, RGPD4, SLC22A13, LYVE1, ARHGAP36, FAM90A1, SSMEM1, DIRAS2, NRROS,
ADAMTSL5, NOTUM, TNFRSF4, MGARP, FABP1, SP6, TMEM276-ZFTRAF1, ERVW-1, HAO2, C3AR1, ST6GALNAC1, CLDN16, CD300LF, CC2D1A, GPR34, MYH8, SPI1, LOC107986837, FMO2, GGTA1, SMIM40, OR1R1, ACKR5, SPMAP2L, THSD8,
NOTCH2NLB, SPAAR, CLEC20A, H2BW2, DIPK1C, PLPP4, MINAR2, CBLIF, PKD2L1, TAF9B, RASAL3, C1QTNF7, C1QTNF8, KLRF1, MIA, TPTE, TLR7, GPATCH8, TMEM235, SCN10A, TRIM60, OR2A5, S100G, BARX1, TBC1D3L,
SLC2A5, PROZ, DOK7, ZNF441, HTR3C, GATA6, HNF1A, MOV10L1, METTL8, VCX3A, ALG10B, TAS2R30, TNFSF4, ORM1, GPR61, TP53AIP1, KCNK4, B4GALNT2, TCEA3, MORN5, OR56A3, HSD17B13, COL9A2, DCAF12L2, PHOSPHO1,
GBA3, GCM2, NPAS4, SEL1L2, FUT3, SP100, NUTM2D, CRHR1, FCN3, GNG8, AICDA, GSTT2B, IL9R, C22orf42, VWA3A, ISL2, IL19, PPP1R14D, P2RX1, PLA1A, C8orf89, KLK15, EMP1, ALDH3B1, MAMLD1,
S100Z, NOX1, EGR2, ITGA11, CHRNA6, PRPH, RTBDN, OAZ3, HTR1A, PCDHA13, AMDHD1, CD22, R3HDML, CD33, DCST1, C6orf163, IRX4, MS4A12, MEPE, MYOZ2, TMEM139, CTIF, CFP, GPAT2, STAP1,
ZPBP, FGF6, C22orf31, MZB1, TWIST1, FAT4, FAM151A, C17orf78, GPR150, ZPLD1, MSANTD1, SLA, ANGPTL6, UBTD1, SNTN, SERPINB2, TSPAN19, TGM1, FOXF2, CCNO, SDSL, ADAM33, ICAM4, SLC14A1, OBSCN,
TCF15, RFWD3, SLC35F1, AURKA, LRP12, SERGEF, FBLN7, MAX, PIK3R5, GNG2, WASF2, JKAMP, ZNF846, CENPL, ATP10A, ADAMTS16, DNPEP, ATXN10, ADAM32, BOC, ZNF616, TMEM196, CCNA2, FAIM, PSMD10,
SLC60A2, MRPL48, ANK2, ZFTRAF1, PDCD2L, MOB1A, DLD, HIF1A, AHNAK, GPATCH3, TPD52, CEP57, SEPHS1, RBIS, SLC2A13, SH3PXD2A, ZMYND8, YIPF6, PGAP6, C4orf46, EIF4EBP2, ZFP62, CYP7B1, XPO4, KNDC1,
COX7A2L, UNC13A, GMPPA, DNAAF10, TMEM14A, NOL9, KHSRP, MAST1, PRKAG2, DOCK9, PATJ, NUP214, ARF4, SPATC1, SPON1

Decreased expression (125):
BMP2 CHAD CYP4Z1 GPR162 FGD3 MT1M SLC5A8 SLITRK3 AKAP7 SCN3B LIMS2 ATP13A4 DOC2B CD1D TMEM45B DCHS2 PNLDC1 USP50 RAMP3 PANO1 ZNF233 MID2 TCF3 MFAP4 ASB18
TGM6 CLCNKA PCDHGB6 SMPD3 SUPT5H FMO1 ZNF225 CTSK UNC5CL IGSF10 EFCAB12 ARC MUCL3 HEMK2 C11orf42 PCDHAC1 PCDH20 CDC34 SLC2A7 TMEM126A TMPRSS6 TMEM132D AVPI1 SPMIP11 DAND5
PXDC1 PCDHGA1 RASD1 F5 CER1 GNAI3 TMEM183A CNBD1 TMEM97 EEF2K AKAP11 CPM MYO3B MEDAG HMG20A ASIP PITRM1 KLHL18 ADCK1 SNUPN FAM186B LZTS2 RPL22L1 GPS1 KCNQ5
ZNF143 ZNF570 C6orf132 MMAB WDR91 SHLD1 TUBB3 RABEP2 DYNLL1 BRMS1 GOLGA2 LINC02762 JAGN1 TOM1L2 PGAM5 TSPAN4 TRAPPC2B IPO9 CEBPZOS USP38 RPL36A CENPW ZBTB37 RPL37 MAP4K5
FNTB SPICP3 COX16 SLC35E4 CLTRN SERF2 ATG13 ZNF230 B4GALT4 MDFIC RPS17 CDH23 GABRR3 PODXL2 FGD6 NAPG LRFN2 FASTK PYGO1 MRPL50 SNX31 TEDC1 ARMH3 MLH1 SLC8A1
